# LJP006 A375 24H-imatinib-10

Organism: Homo sapiens
Source: Enrichr library LINCS L1000 Chem Pert
Set type: genes differentially expressed after treatment with a drug or compound
Resource: https://clue.io/

Up-regulated or higher (66):
- ACAT2 (acetyl-CoA acetyltransferase 2)
- ACKR3 (atypical chemokine receptor 3)
- ADH1B (alcohol dehydrogenase 1B (class I), beta polypeptide)
- ADIRF (adipogenesis regulatory factor)
- AEBP1 (AE binding protein 1)
- ALDH1A1 (aldehyde dehydrogenase 1 family member A1)
- APOD (apolipoprotein D)
- BEX4 (brain expressed X-linked 4)
- CADPS2 (calcium dependent secretion activator 2)
- CD52 (CD52 molecule)
- CILP (cartilage intermediate layer protein)
- COL10A1 (collagen type X alpha 1 chain)
- COMP (cartilage oligomeric matrix protein)
- CTTN (cortactin)
- CYP51A1 (cytochrome P450 family 51 subfamily A member 1)
- DHCR24 (24-dehydrocholesterol reductase)
- DHCR7 (7-dehydrocholesterol reductase)
- EIF5A (eukaryotic translation initiation factor 5A)
- ERG28 (ergosterol biosynthesis 28 homolog)
- FADS1 (fatty acid desaturase 1)
- FBN1 (fibrillin 1)
- FDFT1 (farnesyl-diphosphate farnesyltransferase 1)
- FDPS (farnesyl diphosphate synthase)
- FHL1 (four and a half LIM domains 1)
- G0S2 (G0/G1 switch 2)
- GAA (alpha glucosidase)
- GRB7 (growth factor receptor bound protein 7)
- GREM1 (gremlin 1, DAN family BMP antagonist)
- GSTA1 (glutathione S-transferase alpha 1)
- HMGCR (3-hydroxy-3-methylglutaryl-CoA reductase)
- HMGCS1 (3-hydroxy-3-methylglutaryl-CoA synthase 1)
- HMGCS2 (3-hydroxy-3-methylglutaryl-CoA synthase 2)
- HSD17B7 (hydroxysteroid 17-beta dehydrogenase 7)
- ICAM1 (intercellular adhesion molecule 1)
- IDI1 (isopentenyl-diphosphate delta isomerase 1)
- IGF2BP3 (insulin like growth factor 2 mRNA binding protein 3)
- INHBA (inhibin subunit beta A)
- INSIG1 (insulin induced gene 1)
- KLF4 (KLF transcription factor 4)
- LDLR (low density lipoprotein receptor)
- LSS (lanosterol synthase)
- MAGEA3 (MAGE family member A3)
- MARCHF6 (membrane associated ring-CH-type finger 6)
- ME1 (malic enzyme 1)
- MSMO1 (methylsterol monooxygenase 1)
- MYO1D (myosin ID)
- NPC1 (NPC intracellular cholesterol transporter 1)
- NR4A2 (nuclear receptor subfamily 4 group A member 2)
- PIR (pirin)
- PTPRK (protein tyrosine phosphatase receptor type K)
- PYCARD (PYD and CARD domain containing)
- RHOV (ras homolog family member V)
- RNASE4 (ribonuclease A family member 4)
- RNF128 (ring finger protein 128)
- SC5D (sterol-C5-desaturase)
- SCD (stearoyl-CoA desaturase)
- SERPINE2 (serpin family E member 2)
- SLC19A2 (solute carrier family 19 member 2)
- SOD2 (superoxide dismutase 2)
- SOX9 (SRY-box transcription factor 9)
- SQLE (squalene epoxidase)
- SULF1 (sulfatase 1)
- TAGLN (transgelin)
- TMEM135 (transmembrane protein 135)
- TPP1 (tripeptidyl peptidase 1)
- VEGFA (vascular endothelial growth factor A)

Down-regulated or lower (23):
- COL4A5 (collagen type IV alpha 5 chain)
- IGL (immunoglobulin lambda locus)
- LOC100505650
- SLPI (secretory leukocyte peptidase inhibitor)
- AQP3 (aquaporin 3 (Gill blood group))
- ASRGL1 (asparaginase and isoaspartyl peptidase 1)
- SCGB2A1 (secretoglobin family 2A member 1)
- ELF5 (E74 like ETS transcription factor 5)
- LRIG1 (leucine rich repeats and immunoglobulin like domains 1)
- TPX2 (TPX2 microtubule nucleation factor)
- PTN (pleiotrophin)
- PCLAF (PCNA clamp associated factor)
- COL4A6 (collagen type IV alpha 6 chain)
- C4BPA (complement component 4 binding protein alpha)
- ADI1 (acireductone dioxygenase 1)
- DNAJC12 (DnaJ heat shock protein family (Hsp40) member C12)
- KRT5 (keratin 5)
- SFTPB (surfactant protein B)
- JCHAIN (joining chain of multimeric IgA and IgM)
- LCN2 (lipocalin 2)
- CCNB2 (cyclin B2)
- KIF20A (kinesin family member 20A)
- SDC2 (syndecan 2)
